# ETNK1

Organism: Homo sapiens
Source: CM4AI KOLF21J CRISPRi Gene Perturbation Atlas, Harmonizome

Up-regulated genes (200):
GH1, HPGDS, ANGPTL8, GLOD5, GOLGA7B, REELD1, SLC9A3, PCDHB7, LTK, ARMH2, KCNN4, LHX9, EXOC3L1, C1QTNF2, PIP, KLF4, HTR3C, PLCD4, H2BC3, PPEF2, SLC5A1, PLAAT4, SERPINB2, ALLC, NYAP2,
MVD, ATP6V0D2, GJB1, PSMA8, C3orf80, LIX1, CATSPERH, BTNL9, CIDEA, KCNE1, TMPRSS13, FGF21, SIRPB2, TREX2, NLRP5, MEIOSIN, PLAAT2, ADAM18, PTPRC, SMR3B, PDP1, MEIKIN, AAMDC, DRD2, NANOS2,
CDRT15L2, ZC3H11D, ASB5, SENP5, UCP3, BDKRB1, ART1, H3C14, C1orf232, TEX13B, PCDHGA3, DERPC, ROPN1L, PLXNA4, OTOA, FAM187B, TMCO2, SCNN1D, RASSF9, ADRB1, TNFRSF6B, CST5, NXF2B, PDE6A, ENPP6,
VCX3B, H3-7, GUCY1A1, DCUN1D4, TPPP2, AVP, PTGFR, SACK1B, CD3G, VWA7, OR10A6, CPSF2, RTL9, FGF16, PRR20G, ART3, EIF2AK3, HBA2, PNOC, COPZ2, CD1C, ARHGAP23, KCNE2, SULT2A1, TTC39B,
ZXDB, HDIP1, IDO2, RGS9BP, LYPD3, SEMA6A, CGB3, ACCSL, CABS1, TEX53, NTRK2, MPL, CYP4A22, DLK2, SAMD15, ARSI, LRRC72, ALG10B, MTCL1, PPDPFL, RAG2, IL18R1, CXorf58, HGD, CST1,
CRTAM, RERGL, SLC38A8, SPINK14, DLX1, ERVFRD-1, ABCC9, SIGLEC1, SLC22A25, LRRC74B, TMPPE, TEKT5, DSPP, DMRTB1, BLTP3B, BMP5, MEIG1, DYNAP, RGS4, TRIM74, CD33, CELA3B, C8orf74, MUC5B, MSX1,
MCIDAS, DBX2, KIAA1755, ZDHHC4, ZNF98, SLC30A7, OLIG2, KCNA6, PRSS38, RAB40AL, BTG4, CABP7, SMLR1, MBOAT1, NWD1, GBP6, KCNMB2, MAGED4, ACKR2, PDZD9, PRRX1, ALCAM, MYH13, DGKD, HSPB9,
CBLN3, OSR1, ITGBL1, HCN2, SEZ6L, SRL, ALDH3B2, LMOD3, ATP6V1C1, GUCY2F, LY6G6D, EPCIP, LMX1B, PDIA2, OAS3, CD80, TUBB4A, TMPRSS15, SPATA31H1, ACKR5, MRPL2, GPRC6A, C9orf50, PGAM4, NHERF1
